# Il1rn KO mouse GSE7657 sample 1691

Organism: Mus musculus
Source: Enrichr library Gene Perturbations from GEO
Set type: genes differentially expressed after knockdown, knockout, mutation or overexpression of the named gene
Resource: http://www.ncbi.nlm.nih.gov/geo/

Up-regulated or higher (391):
Abcb4, Abcg2, Ackr1, Acsl5, Ahcy, Alox5ap, Amd1, Ampd3, Ankrd13a, Anp32b, Anp32e, Anxa1, Ap2s1, Ap3s1, Api5, Apol11b, Arhgdia, Arln, Arrb1, Asns, Asnsd1, Atp5f1b, Atp5f1d, Atp5mc3, Atp5me,
Atp5mf, Atp5mj, Atp5pb, Atp5pd, Atp5pf, Atp5po, Atp6v0c, Banf1, Birc5, Blvrb, Bnip3l, Bsg, C1qbp, Cacybp, Calm1, Calr, Camp, Cbx3, Ccna2, Ccnb1ip1, Ccne1, Ccne2, Cct2, Cct5, Cct6a,
Cct7, Cd177, Cdc25b, Cdca8, Cdkn2d, Ces2g, Cetn3, Chac2, Chchd2, Chil3, Chordc1, Ciao2a, Cks1b, Cks2, Cldn13, Cltc, Cmas, Cnbp, Cop1, Cox17, Cox4i1, Cox5a, Cox5b, Cox6a1, Cox6b1,
Cox6b2, Cox6c, Cox7a2, Coxfa4, Cs, Csnk2b, Ctbp1, Ctsg, Cyc1, D17H6S56E-5, Dck, Ddb1, Ddx39a, Dhx15, Dnajc9, Dnmt1, Dstn, Dtymk, Ear12, Eef1b2, Eef1d, Eef1e1, Eef1g, Eif1, Eif2s3x,
Eif3b, Eif3d, Eif3i, Eif4g2, Eif5a, Elane, Emg1, Emilin2, Eno1b, Epn1, Epor, Erh, Ermap, Ero1a, Exosc7, Ezh2, F13a1, F630007L15Rik, Fam117a, Fam53b, Fbl, Fcnb, Fech, Fen1, Fpr2,
Frmd4a, G3bp1, Gapdh, Gars1, Gfi1b, Glo1, Cycs, Gm10268, Gm11847, Gm12508, Gm13363, GM19420, GM19558, Gm19579, GM20253, Gm2710, Gm3150, Gm6402, GM6453, Gm6788, Gm8203, Gmnn, Gnai2, Gnb2, Gpi1,
Grina, Gstm5, H2az1, H3f5, Hars1, Hat1, Hbb-b2, Hdgf, Hint1, Hk1, Hmbs, Hmgb1, Hmgb2, Hmgb3, Hmgn2-ps1, Hnrnpa2b1, Hnrnpab, Hnrnpk, Hnrnpul1, Hp, Hprt1, Hsp90aa1, Hsp90ab1, Hspa1b, Hspa8,
Hspd1, Hspe1, Hsph1, Icam4, Ifitm6, Ifrd2, Igtp, Impdh2, Irgm2, Isg15, Isg20, Itgb2, Kcnn4, Kel, Kif22, Klf1, Kpna2, Lbr, Lcn2, Ldha, Lig1, LOC100044627, LOC100503055, LOC100504949, LOC630855,
Lrwd1, Lsm3, Lsm5, Ltf, Ly6c1, Lyz1, Map2k3, Marchf8, Mcm2, Mcm4, Mcm5, Mcm7, Mdh2, Mid1ip1, Minpp1, Mmp8, Mpc1, Mpo, Mrpl18, Ms4a3, Msrb1, Mt2, Mtfr1, Mthfd1, Mtm1,
Myb, Naca, Nap1l1, Nars1, Ncapg2, Ncf4, Ndufa2, Ndufa3, Ndufa9, Ndufb10, Ndufb9, Ndufs2, Ndufs6, Nfe2, Ngp, Nhp2, Noct, Npm1, Nptn, Ear2, Nt5c3, Nutf2, Oaz1, Odc1, P4hb,
Pabpc4, Paics, Park7, Pbdc1, Pcbp1, Pebp1, Pf4, Pfdn6, Pfn1, Pgd, Pgk1, Pglyrp1, Phb2, Phf10, Phf5a, Picalm, Pira1, Pira2, Plac8, Pnpo, Polr2m, Ppbp, Ppid, Ppm1g, Ppp1ca,
Prdx5, Prg2, Prim1, Prkar2b, Prtn3, Psma3, Psma5, Psma7, Psmb4, Psmb7, Psmc2, Psmc3, Psmd14, Ptges3, Pycr2, Ran, Ranbp1, Rbbp7, Rbm7, Rbmxl1, Rexo2, Rfc5, Rhag, Rnps1, Rpl11,
Rpl14, Rpl14-ps1, Rpl22, Rpl22l1, Rpl28, Rpl36a, Rpl36al, Rpl41, Rpl7, Rpl8, Rpn1, Rps10, Rps11, Rps13, Rps15a, Rps21, Rps27a, Rps27l, Rrm1, Rrm2, S100a11, S100a8, S100a9, Set, Skp1, Slbp,
Slc16a1, Slc25a37, Slc25a5, Slc30a9, Slc38a5, Slc4a1, Slfn4, Slfnlnc, Slpi, Smc4, Smim15, Snca, Snhg1, Snrpb, Snrpd2, Snrpe, Snrpg, Snu13, Sp3, Srgn, Srm, Srsf1, Srsf9, Ssrp1, Stmn1,
Suclg1, Sumo1, Sumo2, Taf9-ps, Tal1, Taldo1, Tcp1, Tfdp1, Timm23, Timm8a1, Tipin, Tk1, Tkt, Tma7, Tmbim6, Tmcc2, Tmem131, Tmem14c, Tomm20, Tpi1, Tspan33, Tspo, Tuba4a, Tubb1, Tubb5,
Txn1, U2af1, Uba2, Ube2c, Uhrf1, Uqcrc1, Urod, Usp1, Vcp, Wfdc21, Xpnpep1, Ybx3, Ywhae, Ywhah, Zfpm1

Down-regulated or lower (209):
1200015M12Rik, 1200016E24RIK, 3930401B19Rik, Acp5, Actb, Ahsp, Alas2, Ank, Apoe, Arpc2, AW112010, AW549877, B2m, Bank1, Bgn, Blk, Blnk, Bpgm, Btg2, Btla, C1qc, C3, Ca2, Cav1, Ccl19,
Ccl21a, Ccndbp1, Ccnl1, Cd19, Cd22, Cd37, Cd52, Cd72, Cd74, Cd79a, Cd79b, Cd83, Cfd, Clec4n, Clk1, Clu, Cnn2, Coch, Col14a1, Col1a2, Col3a1, Coro1a, Crip1, Csf1r, Cst3,
Ctla2a, Ctse, Ctsh, Ctsl, Ctss, Cxcl13, Cyb561a3, Cyb5a, Dct, Cr2, Dnajc7, Dpt, E430024C06RIK, Eef1a1, Eif4a2, Ephx1, Erdr1x, Ets1, Fau, Fcer2a, Fcmr, Fcna, Gimap3, Gimap4, Gimap8,
Glrx5, Gm10335, Gm13430, Gm4076, Gm5805, Gm8225, Gpr18, Gpx1, Grn, Gsn, H1f2, H2-Aa, H2-Ab1, H2-D1, H2-DMb1, H2-DMb2, H2-Ea, H2-Eb1, H2-K1, H2-T23, H2ac23, Hba-a2, Hbb-b1, Hemgn, Hpgd,
Ifi30, Igfbp3, Igfbp4, Igfbp7, Igkv6-15, Igkv6-23, Igkv8-30, Iglc2, Iglc3, Iglv1, Il18, Il2rg, Isca1, Iscu, Itm2b, Itm2c, Jchain, Klf2, Kxd1, Laptm4a, LHFP, Limd2, LOC433053, Ltb, Ly86,
Lyz2, Malat1, Man1a, Marcks, Marco, Mfge8, Morf4l1-ps1, Mpeg1, Ms4a1, Psap, Mylip, Mzb1, Neat1, Nfkbia, Oas1a, Oaz1-ps, Pmel, Ppia, Psme2, Ptprc, Rack1, Rpl10, Rpl10a, Rpl12, Rpl13a,
Rpl17-ps10, Rpl17-ps9, Rpl19, Rpl26, Rpl35a, Rpl37a, Rpl38, Rpl39-ps1, Rpl4, Rpl5, Rpl7a, Rpl9, Rplp1, Rplp2, Rps14, Rps18-ps6, Rps2, Rps23, Rps27rt, Rps29, Rps3a1, Rps5, Rps6-ps4, Rps7, Rsrp1,
Rtf2, Samd9l, Selenop, Serp1, Serpinb6a, Serping1, Sh3bgrl3, Shisa5, Siglecg, Slc40a1, Snx2, Sparc, Srsf5, Stab2, Stk17b, Swap70, Timd4, Tmem176b, Tmsb10, Tmsb4x, Tnfrsf13b, Tnfrsf13c, Tnxb, Tpp1, Tpt1,
Trav9d-3, Trf, Tuba1b, Txnip, Tyrp1, Ubb-ps, Vps28, Xlr4c, Zfp36l1

Study: GSE7657
